Experiment: Evx1as experiment 236
Species: Mus musculus
Database: LncRNA2Target, expression changes after lncRNA knockdown or overexpression

Genes that go up (177):
4930455M05Rik, Ccdc68, Gm5173, Atp5pb-ps, Gm16796, Lrat, Ces2c, Gm26685, Gas1, Col6a6, Cd244a, Gm31557, Padi2, Prkag1, Fosl2, Far1os, 9430062P05Rik, Slc16a12, Gm4598, Tubb1, Bad, Klb, Serpina3m, Slamf1, Hoxb2,
Vmn2r53, Srpx2, Gm43707, Gm46367, 4930596I21Rik, Sntg1, Gm8828, Capzb, Gm13543, Mir9-3hg, H60c, Gm13394, Rab40c, Wnt5a, Gm18991, Garin4, 1700020N15Rik, Hcfc2, Zbtb11, Abcb5, Prrg2, Platr27, 4930535L15Rik, Hmox2, Slc9a9,
Txndc2, Gm14322, 2010110E17Rik, Irf3, Foxm1, Gm16335, Polr2d, Sstr2, Spin2c, Gm4793, Rpl10l, Spmap1, Fscn1, Barhl2, 9530078K11Rik, Phf5a, Samsn1, Gm7046, Gm19065, Tmt1a3, Rpl5-ps2, Kcnv2, 1700047A11Rik, Mia, Amotl1,
Bdh1, Fabp3-ps1, Khdc3, Izumo1r, Gm28523, Gm17875, Gm34322, Tmem248, Serpina3e-ps, Slc13a2os, Gpr83, Hgd, Lbr, Fam220-ps, Gm11841, Elk3, Rhoj, Gadl1, A930019D19Rik, Oxt, Nkx2-3, Itpa, Opcml, Clptm1l, Chrm2,
Spag6, Ier5, Zfp583, Dock10, Gm16348, Olfml3, Jup, Cebpz, Hoxc10, A230005M16Rik, Hyal1, 4930535I16Rik, Wdr64, Mab21l1, Dok1, A330084C13Rik, 9330161L09Rik, Fndc11, Gm7241, Gm4982, Gm5842, Zfp1003, Cenpl, Vmn1r198, Gm31105,
Slc24a4, Blnk, Gm8093, Il15ra, Ca15, Gm21451, C1qtnf2, Irak3, 4930412F12Rik, Pdlim1, 1110002E22Rik, Pglyrp1, Hspb7, Gm30946, Ildr2, Adgrd1, Shisa5, Cox7c-ps1, Angpt1, Phox2bos, Edem3, Lce1f, Cysltr2, Gm1110, Psmb10,
S100a4, Akt1s1, Runx2, Gm14488, Acap3, Gm20052, Gm6822, Mir6911, Gfi1, Hoxa13, Mlana, Cyp21a1, Lce3b, BC016579, Mir7211, Kif19b, Uts2r, Pdcd1, Cyp21a2-ps, Gm36495, Chrng, Mapkapk2, Nr1i3, Angptl3, BC053393,
Hoxb3os, Irgq

Genes that go down (100):
- 2010008C14Rik (RIKEN cDNA 2010008C14 gene)
- 2900097C17Rik
- 4930581F22Rik (RIKEN cDNA 4930581F22 gene)
- 4933404O12Rik (RIKEN cDNA 4933404O12 gene)
- 5031415H12Rik (RIKEN cDNA 5031415H12 gene)
- A730008H23Rik (RIKEN cDNA A730008H23 gene)
- Abca2 (ATP-binding cassette, sub-family A member 2)
- Abcb4 (ATP-binding cassette, sub-family B member 4)
- Abhd8 (abhydrolase domain containing 8)
- Acp1 (acid phosphatase 1, soluble)
- Acsl4 (acyl-CoA synthetase long-chain family member 4)
- Adgrb3 (adhesion G protein-coupled receptor B3)
- Ank (progressive ankylosis)
- Ankrd27 (ankyrin repeat domain 27)
- Asap2 (ArfGAP with SH3 domain, ankyrin repeat and PH domain 2)
- B130055M24Rik (RIKEN cDNA B130055M24 gene)
- Blm (Bloom syndrome, RecQ like helicase)
- C2cd3 (C2 calcium-dependent domain containing 3)
- Cenpk (centromere protein K)
- Cib2 (calcium and integrin binding family member 2)
- Cyc1 (cytochrome c-1)
- Cyp2c23 (cytochrome P450, family 2, subfamily c, polypeptide 23)
- Ddx39b (DEAD box helicase 39b)
- Depdc5 (DEP domain containing 5)
- Dgkd (diacylglycerol kinase, delta)
- Dipk1c (divergent protein kinase domain 1C)
- Dlg2 (discs large MAGUK scaffold protein 2)
- Dvl1 (dishevelled segment polarity protein 1)
- Ebi3 (Epstein-Barr virus induced gene 3)
- Fam131b (family with sequence similarity 131, member B)
- Fancd2 (Fanconi anemia, complementation group D2)
- Fgf5 (fibroblast growth factor 5)
- Gapdh (glyceraldehyde-3-phosphate dehydrogenase)
- Ggnbp1 (gametogenetin binding protein 1)
- Gja8 (gap junction protein, alpha 8)
- Gldc (glycine decarboxylase)
- Gm17029 (predicted gene 17029)
- Gm17491 (predicted gene, 17491)
- Gm42161 (predicted gene, 42161)
- Gpt2 (glutamic pyruvate transaminase (alanine aminotransferase) 2)
- Hdac2 (histone deacetylase 2)
- Hnrnpd (heterogeneous nuclear ribonucleoprotein D)
- Htr2c (5-hydroxytryptamine (serotonin) receptor 2C)
- Itpk1 (inositol 1,3,4-triphosphate 5/6 kinase)
- Itsn1 (intersectin 1 (SH3 domain protein 1A))
- Kis2 (Kaplan integration site 2)
- Lbh (limb-bud and heart)
- Lin28b (lin-28 homolog B)
- Lrp4 (low density lipoprotein receptor-related protein 4)
- Lrrk2 (leucine-rich repeat kinase 2)
- Ly75 (lymphocyte antigen 75)
- Mcm4 (minichromosome maintenance complex component 4)
- Mlxipl (MLX interacting protein-like)
- Mmab (methylmalonic aciduria (cobalamin deficiency) cblB type homolog (human))
- Mroh7 (maestro heat-like repeat family member 7)
- Mrps27 (mitochondrial ribosomal protein S27)
- Mrrf (mitochondrial ribosome recycling factor)
- Msh2 (mutS homolog 2)
- Mt3 (metallothionein 3)
- Myh14 (myosin, heavy polypeptide 14)
- Nadk2 (NAD kinase 2, mitochondrial)
- Nectin1 (nectin cell adhesion molecule 1)
- Nopchap1 (NOP protein chaperone 1)
- Nup43 (nucleoporin 43)
- Ogfrl1 (opioid growth factor receptor-like 1)
- Otud6a (OTU domain containing 6A)
- Pde9a (phosphodiesterase 9A)
- Pdzd4 (PDZ domain containing 4)
- Polr3gl (polymerase (RNA) III (DNA directed) polypeptide G like)
- Pycr1 (pyrroline-5-carboxylate reductase 1)
- Rab26 (RAB26, member RAS oncogene family)
- Rad9b (RAD9 checkpoint clamp component B)
- Rlbp1 (retinaldehyde binding protein 1)
- Rpl27-ps2 (ribosomal protein L27, pseudogene 2)
- Rpl7 (ribosomal protein L7)
- Rps12 (ribosomal protein S12)
- Rps25 (ribosomal protein S25)
- Rps6ka6 (ribosomal protein S6 kinase A6)
- Sbk3 (SH3 domain binding kinase family, member 3)
- Slc48a1 (solute carrier family 48 (heme transporter), member 1)
- Slc7a3 (solute carrier family 7 (cationic amino acid transporter, y+ system), member 3)
- Snora2b (small nucleolar RNA, H/ACA box 2B)
- Sod1 (superoxide dismutase 1, soluble)
- Ssbp1 (single-stranded DNA binding protein 1)
- Sub1 (SUB1 homolog, transcriptional regulator)
- Sycp3 (synaptonemal complex protein 3)
- Tax1bp1 (Tax1 (human T cell leukemia virus type I) binding protein 1)
- Thap11 (THAP domain containing 11)
- Them7 (thioesterase superfamily member 7)
- Tst (thiosulfate sulfurtransferase, mitochondrial)
- Ttf2 (transcription termination factor, RNA polymerase II)
- Tti1 (TELO2 interacting protein 1)
- Urod (uroporphyrinogen decarboxylase)
- Vmn2r1 (vomeronasal 2, receptor 1)
- Vps8 (VPS8 CORVET complex subunit)
- Vstm2l (V-set and transmembrane domain containing 2-like)
- Wnk2 (WNK lysine deficient protein kinase 2)
- Zfp106 (zinc finger protein 106)
- Zfp185 (zinc finger protein 185)
- Zmynd8 (zinc finger, MYND-type containing 8)
